# MACROH2A2

Organism: Homo sapiens
Source: CM4AI KOLF21J CRISPRi Gene Perturbation Atlas, Harmonizome

Up-regulated genes (232):
ACACA ADRB3 ALKBH4 ANGPTL5 ANKRD29 ANKS4B APOBEC3A ARFIP1 ARL1 ART1 ASB17 ASH2L BCO1 BICD1 BLNK C10orf71 C16orf78 C1orf87 C1QTNF1 C1QTNF9B C22orf31 C2CD4B C3orf22 CARD9 CATIP
CCNB3 CD19 CD1C CD34 CEACAM16 CELF6 CIDEA CIMAP1C CIMIP2C CLEC14A CLEC2A CLPX CMPK2 CNNM1 COX5A CPB1 CPLX1 CSAG1 CSAG2 CSMD3 CSNK2A3 CTDP1 CTXN2 CX3CL1 CX3CR1
CXCL16 CXCR5 CYP24A1 CYP26C1 CYP2C19 CYP2E1 DENND1A DENND2B DMBX1 DMP1 DNASE1L2 DRC5 DTHD1 EDN2 EHHADH EMP1 F5 FAM222A FAM3D FBXO39 FMR1 FOXD1 GBP4 GCNT3 GJA9
GJD2 GML GOLGA8N GPD1 GPR35 GPR52 GPR62 GPRC6A GRXCR2 GTSF1 GZMA HECA HNRNPH1 HOXD3 HSD3B2 HSPB7 HYDIN ICAM5 IFIT1B IGFL4 IL1RAPL1 IL7 INHBA INO80D INTS1
IQCF1 IRF7 IZUMO4 KCNE1 KCNK7 KCTD12 KCTD4 KDM6B KLHL4 LAIR1 LCNL1 LEUTX LHX9 LOXL4 LRIT3 LRRC63 LRRC74A LY9 MACROD2 MAD1L1 MARCHF6 MEIKIN MLC1 MROH2B MTFR1
MYH15 MYH6 MYL3 NDRG1 NEK8 NLGN4X NPFF NPIPB4 NPPA NTRK2 NUDT5 NUP155 NUTM2B NUTM2F OPALIN OPTC OR10A2 OR10AG1 OR3A1 OR56A4 OR9H1 OVOL2 PARP15 PCDHB13 PCDHGA2
PCDHGA4 PEAK3 PEX11A PIWIL1 PLEKHD1 POTEI PPP1R12C PPP2R2A PRICKLE4 PRKACA PROZ PSCA PSD2 PSEN1 PTCD1 PTPN7 PXDC1 PYGM RAB18 RAB39B RAD51AP2 RANBP3L RGPD3 RIPK1 ROPN1L
RORC RRAD RTP1 S100G SAA4 SBSN SCEL SECTM1 SENP1 SERGEF SFXN3 SHOX SIGLEC15 SLC17A6 SLC28A2 SLC4A1 SLCO1C1 SMIM11 SNAI2 SP140 SPMIP1 SPMIP9 STING1 STYXL2 TAPT1
TBC1D26 TBX6 TEX101 TEX11 TEX53 TMEM121 TMEM271 TMEM59L TMIGD1 TMIGD2 TMPRSS13 TMPRSS7 TNFRSF6B TNFSF15 TPRX1 TRIM22 TRIM54 TRIM55 TRIM60 TXLNB UBQLNL UGT2A1 UGT2B17 UPK3BL2 VPREB3
WT1 ZCCHC13 ZMYND15 ZNF570 ZNF593 ZNF703 ZNF768
